Enrofloxacin-2000 mg/kg in CMC-Rat-Kidney-1d
Rattus norvegicus, Enrichr library DrugMatrix

Set type: genes differentially expressed in rat or human cells and tissues after a compound
Resource: https://ntp.niehs.nih.gov/drugmatrix/

Up-regulated or higher (330):
Aadat, Abcb6, Acadl, Acadvl, Acsm2, Amacr, Ammecr1l, Ankrd13c, Anp32a, Anxa1, Apoo, Arf4, Arf5, Arl1, Arl6ip5, Arpc1a, Aspa, Atp1b1, Atp5f1c, Atp5f1d, Atp5mc1, Atp5mc2, Atp5mf, Atp5po, Atp6v0b,
Atp6v0e2, Atp6v1c1, Babam2, Bbs2, Bles03, Bola1, Brk1, Bsg, C18h18orf32, C1galt1c1, C5h1orf174, C5h1orf210, Ca2, Calm3, Calml4, Casq1, Cbr4, Ccdc126, Ccs, Cct2, Cdc5l, Cdh1, Cdk1, Cdo1, Cela1,
Cggbp1, Chd1l, Chmp5, Churc1, Ciao2a, Cib1, Cln6, Clpp, Cltrn, Cmbl, Cnih4, Commd6, Comt, Coprs, Coq3, Cotl1, Cox14, Cox19, Cox7b, Cpa3, Cryz, Cryzl1, Cstb, Ctbs, Ctdsp1,
Ctsf, Ddx27, Decr1, Defb1, Dnaja2, Dnajc15, Dnajc8, Dnpep, Dpcd, Dph3, Dpp7, Dram2, Dus1l, Dusp11, Dusp7, Eci3, Eef1b2, Eif2s1, Eif3g, Eif4a1, Emb, Ephx2, Erlin1, Espn, Ezr,
Fahd2a, Fam20c, Fbxw5, Fcf1, Fgf9, Fibp, Fmc1, Fn3k, Folr1, Fth1, G3bp2, Gadd45a, Gal, Galnt11, Gclc, Gdi2, Ggh, Glrx3, Glul, Glyatl2, Gnmt, Gprc5c, Grhpr, Grpel1, Gsta2,
Gtf2h5, Haao, Hadh, Hao2, Higd2a, Hikeshi, Hmga2, Hnmt, Hpgd, Hprt1, Hsd17b10, Hspe1, Hypk, Iah1, Id2, Il33, Inmt, Kcna2, Kgd4, Khk, Kifc1, Klk1b3, Krt7, Kti12, Lactb2,
Lage3, Lamtor2, Ldhal1, LOC103690178, LOC302085, LOC685548, LOC690109, Lrrc42, Lsm14a, Lypla1, Macrod1, Mag, Mccc1, Mcee, Med21, Memo1, Mgat1, Mgmt, Mif, Minpp1, Mob2, Mob4, Mpp1, Mrpl15, Mrpl16,
Mrpl21, Mrpl32, Mrpl41, Mrpl45, Mrpl53, Mrpl9, Mrps14, Mrps33, Mrps35, Mrps5, Mrps7, Mtx2, Mvd, Napa, Nat8f3, Naxd, Ncbp1, Ndufa5, Ndufb11, Ndufb8, Ndufs6, Nfe2l2, Nlgn2, Nme1, Nubp1,
Nudt7, Oplah, Palm2akap2, Park7, Pbld1, Pdcd2, Pdcd6, Pdcd6ip, Pebp1, Pex39, Pfdn1, Pfdn5, Pgcka1, Plpbp, Plpp2, Polr2i, Pop5, Ppie, Ppp1ca, Ppp1r1a, Ppp1r36, Ppp2ca, Prdx4, Prodh2, Prp2,
Prph, Prss8, Psma6, Psmb10, Psmb3, Psmb4, Psmb7, Psmd6, Ptcd3, Pth2r, Pyroxd2, Rab11a, Rab5if, Ran, Rbbp7, Rbis, Rbp1, Rdm1, Rho, Rhoc, Rpl10a, Rpl12, Rpl13a, Rpl32, Rpl35a,
Rpl39, Rpl6, Rps10, Rps11, Rps15, Rps17, Rps19, Rps20, Rps6, Rpsa, Rtl8a, S100a16, Sar1b, Scn1b, Scnm1, Scoc, Scrn2, Sec11a, Selenof, Selenow, Sert1, Sertad1, Sft2d1, Skic8, Slc22a1,
Slc25a4, Slc2a5, Slc7a9, Slc9a3, Smad5, Smagp, Snn, Snrnp27, Snrpb, Snx2, Sod2, Sostdc1, St3gal5, St3gal6, Tarbp2, Tbca, Tff3, Tgoln2, Thnsl2, Timm10, Timm17b, Timm8a1, Tmed7, Tmem116, Tmem126a,
Tmem147, Tmem14c, Tmem208, Tmem223, Tmem252, Tmem256, Tmlhe, Tmt1a, Tpd52l2, Tprkb, Trappc1, Trappc5, Trir, Txndc12, Ube2b, Ubl3, Ugdh, Umod, Uqcc2, Uqcrh, Use1, Usp3, Uxt, Vkorc1, Vps29,
Vwf, Washc3, Wdr18, Yrdc, Zfand6

Down-regulated or lower (270):
Abhd17c, Acaa2, Acad8, Acadm, Acox1, Acsl4, Acss2, Acta2, Acy1, Adora3, Adss2, Afg1l, Agxt2, Ak3, Akr1a1, Akr1b1, Akr7a3, Aldh6a1, Ankmy2, Anpep, Anxa5, Ap2m1, Aspg, Atp5f1a, Atp5mc3,
Atp6ap2, Atrnl1, Banf1, Bcap31, Bex3, Bkgd, Bpnt1, Btbd1, Btf3, C1qbp, Calb1, Cand1, Capn7, Ccni, Cd63, Cd74, Cisd1, Coa5, Col4a1, Col6a1, Col6a3, Copg1, Cops9, Copz1, Cp,
Cr1l, Crat, Cryab, Crym, Csrp1, Cubn, Cxcl12, Cxxc5, Cycs, Cyp2e1, Dao, Dcn, Dcxr, Ddit4l, Degs1, Dek, Dpp4, Dsp, Dstn, Dusp3, Dynll1, Echdc1, Echdc2, Eif4g2, Eif5,
Eln, Emc3, Enpep, Entpd4, Epcam, Ephx1, Eps8, Esd, Faap24, Fbln5, Fh, Fhl1, Fkbp1a, Flna, Fmo3, Fxyd2, G6pc1, Galnt2, Gatm, Gbe1, Gclm, Glod5, Gnb1, Gpm6a, Gpx3,
Gstt3, Guk1, HIST1H4B, Hmgn1, Hnrnpk, Hnrnpm, Hp1bp3, Hrg, Hspa5, Hspa8, Ifrd1, Igfbp5, Ilk, Immt, Inhbe, Ip6k1, Jtb, Kansl2, Kiaa1191, Kmt2b, Lamp1, Larp4b, Ldha, Ldhb, Ldhd,
Lgals8, Loxl1, Lrp2, Ltbp4, Macroh2a1, Mat2b, Mdh1, Me1, Mesd, Mgll, Mgp, Mpc1, Mpnd, Mrfap1, Mrpl17, Mrps12, Mrps16, Mrps23, Mtarc2, Myh9, Ndrg1, Nedd8, Nit1, Nme2, Nnt,
Npc2, Nudt4, Ostf1, Pabir1, Pacc1, Pah, Parl, Pcbp1, Pccb, Pck1, Pcolce, Pdia3, Pdk2, Pdzk1ip1, Pecr, Perp, Pgam1, Pgk1, Pitpnb, Pkig, Plau, Popdc2, Ppp1cc, Ppp1r18, Ppp2r1b,
Prdx1, Prpf3, Psma4, Psmc1, Psme4, Ptgds, Pts, Pttg1ip, Pxmp4, Rack1, Rad23b, Rarres2, Rbpms2, Rere, Retsat, RGD1561181, RGD1564906, Rheb, Rida, Rmi1, Rmnd5a, Rnf130, Rnf5, Rpl23, Rps3a,
Rps8, RT1-Da, Sdc2, Sdhb, Sdhd, Selenop, Serping1, Sf3b2, Sfpq, Sft2d2, Sgta, Slc22a5, Slc25a10, Slc25a3, Slc3a1, Slc4a4, Smpd1, Snrpel1, Snw1, Snx5, Snx6, Sod1, Sparc, Spcs3, Spp2,
Sptbn1, Srp72, Srsf5, Stradb, Sub1, Sult1c2a, Swi5, Sypl1, Tacr1, Tagln, Tardbp, Tbce, Tceal9, Tfam, Timm13, Tle5, Tm9sf2, Tmbim6, Tmed2, Tmed9, Tmem183a, Tmem51, Tnc, Tnip1, Tns1,
Tomm22, Tpm2, Tpm4, Tprg1l, Tpt1, Tram1, Tsc22d1, Tspan3, Tubb4b, Txn1, Txnip, Uba2, UGT1A6, Vdac2, Wdfy1, Wdr1, Wdr11, Wdr13, Wsb2, Xpo7
